Gene set: Epididymis eoc epithelial ovarian factors, PMC5928211 (Table1)
Species: Homo sapiens
Database: Enrichr library Table Mining of CRISPR Studies
Study: PMC5928211
Set type: hits from tables of published CRISPR screens

Genes (32):
- TNC (tenascin C)
- GREM1 (gremlin 1, DAN family BMP antagonist)
- LAMB2 (laminin subunit beta 2)
- BCL2 (BCL2 apoptosis regulator)
- AKT1 (AKT serine/threonine kinase 1)
- DUSP1 (dual specificity phosphatase 1)
- LAMA3 (laminin subunit alpha 3)
- TUBB (tubulin beta class I)
- NSDHL (NAD(P) dependent 3-beta-hydroxysteroid dehydrogenase NSDHL)
- SDC1 (syndecan 1)
- IL1A (interleukin 1 alpha)
- ESR1 (estrogen receptor 1)
- RPS6KA1 (ribosomal protein S6 kinase A1)
- DAG1 (dystroglycan 1)
- EGR1 (early growth response 1)
- ANXA2 (annexin A2)
- LAMB3 (laminin subunit beta 3)
- P38
- EPHB2 (EPH receptor B2)
- LAMC2 (laminin subunit gamma 2)
- GADD45A (growth arrest and DNA damage inducible alpha)
- VEGFA (vascular endothelial growth factor A)
- CHUK (component of inhibitor of nuclear factor kappa B kinase complex)
- FOXA2 (forkhead box A2)
- SQLE (squalene epoxidase)
- MAPT (microtubule associated protein tau)
- HSPA1B (heat shock protein family A (Hsp70) member 1B)
- INS (insulin)
- CTSB (cathepsin B)
- COL1A1 (collagen type I alpha 1 chain)
- BAX (BCL2 associated X, apoptosis regulator)
- DHCR7 (7-dehydrocholesterol reductase)
